# KLHL5

Organism: Homo sapiens
Source: Harmonizome dataset LINCS L1000 CMAP CRISPR Knockout Consensus Signatures
Set type: gene perturbation
Association: gene-gene associations by differential expression of gene A following perturbation of gene B
Measurement: gene expression by L1000 assay

kelch-like family member 5.  (NCBI Entrez Gene Database, 51088)

Increased expression (250):
ZDHHC6, OLFM4, ZBTB18, CSGALNACT1, EIF5A, HOXC6, BRCA1, PLN, PLA2G2A, F13A1, HELLS, SPOCK1, EDRF1, MCOLN1, NAT1, IGFBP5, SFRP1, DNAJA3, SPINK1, MGP, C1R, NUDT9, SLC26A2, SERPINB9, CAV1,
LOXL1, NCAM1, REG3A, TMEM158, CILP, NPM3, ZNF586, ACSL5, JCHAIN, C7, LACTB2, CPB1, TM4SF4, SLC25A14, CNN3, MOXD1, NIPSNAP2, C1S, TM9SF3, CRIP2, CCDC47, PDLIM4, GLOD4, NBL1, MYLK,
NME3, CIAO3, CYP3A5, CYP2C18, EPHA3, TRMT13, ASPN, COL6A2, H1-0, MICU2, DES, PRDX3, FBLN1, ARHGAP29, HLA-DPA1, REG1A, AGR2, GPD1L, CENPU, PLIN2, BCHE, AKAP12, ACAT1, RBPMS, RAD51AP1,
LUM, AADAC, ADH1B, GBA1LP, PAN2, SLIT2, ERGIC2, DPYSL3, AXL, DEFA6, WASHC4, PTBP2, TMEM106B, RAMP1, MYO5C, PLA1A, ALDH1A3, BBX, DCXR, GPNMB, PRKACB, SH3BGRL, PTGIS, CHSY1, FGFR1,
NDC80, CDCA4, INPP5A, ECHDC2, TBX3, COQ8A, SACS, RERE, NOTCH2, IQGAP2, SORBS1, GATM, ABHD3, NFIB, CHRDL1, VCAM1, TPSAB1, MAD2L1, DEFA5, CD9, ITGA7, PDLIM3, GNG12, PDZRN3, SVIL,
GOLM1, DUSP5, PID1, MPP1, NEAT1, ADAM9, FHL1, SPARC, COMP, DEGS1, AKR7A3, FGL1, MIPEP, LTBP2, NDUFA5, AGPAT5, LYVE1, TTC19, IDH2, PRR5, ECI2, SRRM2, TMEM165, CLGN, CROCCP2,
EFNB2, SLC25A4, THOC2, SLC35A3, ETNK1, SFRP4, SLC7A8, ZNF443, RPS6KC1, COQ2, HSD11B1, GIMAP5, CALD1, SPP1, MBD1, SPON2, ACP3, POLE2, UGT2B15, STEAP1, CHN1, TSPAN8, METRN, PBK, TPD52,
CTSK, ACTL6A, GNAI1, MSL1, CYP3A4, CYP2C9, CDC7, ELK3, USP33, SLC37A4, DAPK1, PGC, PCSK5, SRSF5, FAM111A, WWTR1, SRSF1, TUBA1A, NRN1, PACSIN2, PRSS3, TMEM106C, RAPSN, PRUNE2, LRRFIP1,
PRIM1, CAMKK2, SRP54, SEC23IP, TAF15, POLR1D, ELOVL6, CD163, NFE2L3, GSTT2, PTCH1, PSD3, TMEM45A, CHPT1, CD209, ISLR, NMU, SAA4, LGR5, TPM2, STK32B, CBR4, CYP2E1, PDSS1, JAM3,
PCP4, CEP170, KLK2, REG1B, CEACAM7, ACADM, RRM2, CYP11A1, HS2ST1, MPHOSPH9, EIF5B, NEK2, P2RY14, MIOS, DMBT1, MIA, TOP2A, SMTN, GGH, PDLIM2, RARRES2, SUB1, SMC1A, DPT, CAPZA2

Decreased expression (250):
SSBP2, COG7, MAP7, SYNGR3, ASS1, CHAC1, CX3CR1, SCGB2A1, CSTA, AUTS2, FOLR1, STC2, SLC7A11, TPM4, KYNU, ALDH7A1, PSMD4, CYP4B1, TPBG, PLK1, NEFH, LAMP3, ITM2A, PTHLH, IER5,
AQP3, MAST4, BBOX1, RGCC, RGS16, TENT5A, BEX4, ATF3, LASP1, SLC39A8, ZIC1, NDRG1, ELL2, HSPA1A, LAPTM4B, AKR1C2, WARS1, FCGBP, DENND1B, BASP1, PPP1R16B, OXTR, GNAS, HSPA2, PRPF4,
MVP, FTH1, HTRA1, HSPA5, TACSTD2, DNMT3A, REEP5, KRT5, PLLP, NEBL, GADD45A, SERPINA1, TARBP1, PTK2, PODXL, POLR2I, TOX, ALOX5AP, COL9A2, NPIPB3, CA2, SLC2A3, CPE, MYO1B, CDKN1A,
CEBPG, CST7, TNNT1, KRT13, HSPA8, TRIM29, SEL1L3, SERPINH1, TUBB2B, ZNF165, CARS1, CLU, MEIS1, CBS, QPRT, RASSF2, CA12, SLC2A1, GRAMD2B, LITAF, ASNS, CTSD, STXBP2, AHR, TIMM22,
FAM107A, COL9A3, NCF1C, CCDC6, PHIP, RBM34, P2RX5, PADI2, EHF, AKR1C1, GM2A, KCNJ15, CAPG, RFTN1, CYBA, TRIP6, KRT19, JAK1, KRT14, MMP10, ADAM28, SLCO4C1, SPINT2, CRABP2, S100A9,
GGA2, OLR1, RET, IL17RB, SPRED2, ALDH5A1, CX3CL1, TXLNA, KRT23, EMX2, LARP1, TOMM20, MECOM, GRIA2, ITPKB, ECM1, CCDC88A, SUMO3, PERP, PNMA2, TRIM44, MATN2, EGR2, BCAT2, SCGB2A2,
SGK1, TOR4A, SNCA, PEA15, WSB2, EGFL6, NQO1, LRP2, CDK18, CD59, AKR1C3, NEU1, ADM, TGFBR2, SERPINI1, MEG3, ZFP36, RASGRP3, THBD, PKM, FABP5, TNIP1, YPEL5, MOBP, RSL1D1,
SLC1A5, SLC6A14, CAST, PDE8B, RAB25, SLC17A6, RCAN1, POSTN, SWAP70, SIK1, ANOS1, EPB41L1, PMP2, UBFD1, ADAMTS1, AZGP1, TUFT1, HSP90AB1, KLF4, PLIN3, RHOBTB1, MS4A3, SH3YL1, GSTP1, DLK1,
MB, OGFOD1, COL4A5, TMCC1, RABGAP1L, NFYA, TNNC1, COXFA4L2, CYP1A1, ESRP1, ABCG1, NRIP3, CMTM6, SLC1A3, TGFA, TAP1, CDH3, KCNK12, CYP27B1, PPBP, PTBP3, TCAF1, DOK5, ITGB6, SELE,
S100P, FOS, PTGER4, PDGFD, ITM2C, TP53, GNAQ, RBL2, GAB2, S100A11, ALDH3B1, VEGFA, CYFIP2, SCD, HSPA6, ZNF83, VPREB1, PLPPR4, EPAS1, OBSL1, TRAPPC6A, CXADR, CACNA2D2, ARAP2, AK1

Link: https://ncbi.nlm.nih.gov/gene/51088
